GPR26 knockdown 96h HA1E
Homo sapiens, Enrichr library L1000 Kinase and GPCR Perturbations

Set type: genes differentially expressed after knockdown, knockout, mutation or overexpression of the named gene
Resource: https://clue.io/

Up-regulated or higher (300):
ABCC5, ABCC8, ABL2, ACBD3, ACOT11, ACP1, ADAM2, ADAM29, ADAMTS20, ADGRB3, AFAP1, AGAP2, AGMAT, AGPAT4, ALDH1L1, ALOX15B, ANGPTL3, ANKRD34C, AP4E1, AP5Z1, APOO, ARHGDIG, ARL2BP, ARMH3, ASB1,
ATG10, ATP2B3, ATP4B, ATXN2L, ATXN3, ATXN3L, AVPR1A, BAIAP2L2, BCL7A, BCO1, BCOR, BLK, BTF3P11, C14ORF56, CBLIF, CCDC88C, CDH10, CDK13, CDK17, CEP104, CEP152, CEP97, CFAP43, CFAP46, CGA,
CHD2, CHMP5, CHRNA4, CHST5, CILK1, CLN8, CMKLR2, CNGA3, CPLANE1, CPTP, CRACDL, CRYBA1, CSTF2T, CTAGE1, CTAGE11P, CTPS2, CYP2C8, CYP2D6, DBT, DDX21, DDX4, DELEC1, DGUOK, DHRS2, DIAPH2-AS1,
DLGAP1, DMC1, DNAI4, DRC11, DRP2, EEA1, EFHD2, ELOVL5, ELSPBP1, EPS8L1, FAM13C, FAM204A, FAM215A, FAM224A, FAM76A, FAM90A1, FBXW10B, FEM1B, FH, FLJ11710, FLT1, FNDC11, FOS, FRAS1, FRMPD1,
FTCD, GABRB1, GABRB2, GAD2, GADD45GIP1, GAPDH, GFM1, GJA5, GNRHR, GOLGA6A, GPR88, GPX5, GUF1, H2AC4, H4C6, HAO1, HCN4, HECW1, HNRNPA3P1, HOXB8, HR44, HRAS, HSP90B1, HTN1, HTR7P1,
ID2B, IFNA1, IFNA5, IL13RA2, IL1RAPL2, IMP4, INHBA, IRGQ, IST1, ITGB1, KCNK13, KCNMB4, KDELR1, KDM4D, KEAP1, KIAA0087, KIF24, KIR3DS1, KLF11, KLHL11, KLHL22, KLHL29, KNL1, KPNA5, LARP7,
LDHAL6B, LHX3, LINC00588, LMBRD1, LOC100287590, LOC145678, LOC257152, LRRC37A4P, LRRC8B, MAGEC3, MASP1, MC5R, MCM4, MCTP1, MDM2, MEOX2, MFF, MGC4859, MLLT1, MLLT10, MMACHC, MOB3B, MROH7, MRPL41, MTMR8,
MUC3A, MUC7, MUTYH, MYO15A, MYO7B, NAP1L2, NBEA, NDP, NDUFA13, NDUFAF5, NEK1, NIPBL, NMBR, NOS3, NUP153, NYX, OFD1, OPRK1, OR11A1, OR2F2, OR2S2, OTC, PACC1, PAX4, PBRM1,
PCDH12, PCDHA2, PCDHA9, PCDHGA8, PCNX1, PDCD6IP, PDE1B, PDHA2, PDPR, PEX5L, PFDN2, PGAP4, PIAS2, PIGN, PKIG, PLA2R1, PLCXD1, PNLIPRP2, POLG, POLG2, PPP2R2B, PPP5C, PPP6R1, PSD3, PSORS1C1,
PURG, QKI, R3HCC1L, RAB35, RAB3GAP2, RAD21L1, RADX, RAP2B, RAPSN, RASA2, RASAL2, RBM28, RBM34, RBM4B, RBP4, RMND5A, RNF186, RORB, RPUSD2, RREB1, RXFP3, SACK1E, SAP30L-AS1, SCN8A, SEC31B,
SEMA3B, SIX3, SLC25A14, SLC2A2, SLC35E2A, SLC4A5, SLC4A7, SLC6A12, SLC9A7, SLCO1B1, SMIM2, SMIM8, SOX2, SP3P, SPA17, SPACA1, SPATA6L, SPG7, SPINK2, SPINT3, SSRP1, TAS2R14, TBL1Y, TM4SF5, TMEM115,
TP53BP1, TSSK1B, TUBG2, TXNIP, UGT2B15, UQCRH, USP27X, WARS1, WDR59, ZBTB6, ZBTB7C, ZC3H14, ZC3H7B, ZCCHC4, ZFC3H1, ZFP64, ZFR, ZNF205-AS1, ZNF214, ZNF391, ZNF460, ZNF706, ZNF778, ZNF787, ZNF80

Down-regulated or lower (300):
RASA1, LY6G6D, RNF208, PRDM2, SLIT1, ALG12, NUBP2, GRIN2C, EMC3, CCN2, CMC4, DNMT1, RABIF, LINC01711, HFE, CYP19A1, RECQL5, REXO4, CLPB, SEPTIN8, TMSB15B, AQP9, SHPK, FOXM1, ZIC4,
NPPB, ASMT, LBR, COMMD10, ACTG2, PFDN1, NRBP1, ADAMTS13, LUZP4, ASAP3, PSME1, TRIP11, ZNF408, RHO, MTNR1B, TNK1, REEP2, NHLH1, TTC1, SF3A2, MTMR4, C3AR1, SLC6A5, DHDDS, RRP1B,
SEMA4F, LSS, SLC25A46, FEV, MAP4K4, DUSP13B, VAV3, GPR50, ARHGAP1, MBD3, HTR6, PRELP, ACTA2, GPR31, KLF1, CFAP410, UCP3, KIR3DX1, SLC12A3, IL21, FOLR1, WDR55, MALT1, NPPA, ZSCAN32,
CNNM3, REG1CP, EPS8L2, DLL3, POLR3D, LOC100129648, GPR52, LIG3, FBRS, SH3BP1, LOC730101, TSPAN32, NDUFS4, LTC4S, WAS, UNC45A, ZKSCAN3, THOC7, ZNF35, IFNA6, MGAT3, SAMD14, ATP2B4, TEX13B, LINC01565,
PHF24, PAX9, ZNF197, CDC6, EVA1B, YIF1B, SREK1, COMMD9, UPF2, TRAPPC10, ZNF710, RTL8C, NCLN, BCL2, CCT8L2, INPP4A, LOC100128640, CIRBP, PIN1P1, ROR1, MCM5, PTOV1, RALGPS1, MDH1, SDC1,
MYL9, SF3B3, OR12D2, SRR, POU6F1, AQP2, MTMR3, PPP1R3D, ALOXE3, TRIM62, ERBB2, TRPV5, PRDM5, LOC254896, PIP4K2B, DUSP3, CCN1, KIF15, NAGPA, LRP10, DLX6, RTEL1, SEC24C, PBXIP1, SGCD,
KLC1, CRY2, WAC, FASTK, PHF2, CFAP74, CENPN, FGF23, ATF5, GRTP1, PLA2G5, ACACA, NCR3, PLEKHA5, TCL6, ZWINT, JMJD7, CEND1, ARB2A, PRCP, TTC31, KCNC3, AIMP2, PMS2P1, COL5A2,
ADM, MSMB, LIN37, WNT8B, ADAM12, ERICH1, EGF, HTR3B, TRBC2, LINC02249, TMEM238L, CHRM4, GLYR1, MYBL2, DDX47, C6orf120, OR7A17, TBX5, NAGLU, HSPB7, CEACAM4, PLD2, B4GALT7, TAGLN, PPIE,
ADGRE3, LOC157627, GSTT4, KCNK7, RHCE, SLC30A5, UFD1, GRK6, ANP32A, FLT3, CEP250, ACAP2, ZNF646, CDKN2B, MYL6B, MCC, CTSW, CEMIP2, USP5, TM9SF1, CDH22, MAST2, TBX6, CBL, IGHG1,
IRS1, GINS2, CHRM5, AMBN, ATF6B, CDHR2, CMKLR1, TLCD3A, AOC4P, LOC100506571, CORT, CCDC92, SLC19A1, RNH1, DNM2, UGGT1, SEMA4G, CAPN10, TMT1A, PPP1R12B, KSR1, EBI3, LOC79999, SVIL, RMND5B,
GDF5, LOC730227, PMS2P5, ADPRH, PTPN9, VDAC3, POLL, QPCT, CARD14, PAIP1, GNAI2, COL4A3, EHMT1, GLI1, GCGR, PHLDB1, LORICRIN, FGFR4, AK4, RDH8, HSPA1L, IQCB1, FLT3LG, KLHL12, SELP,
CD1C, TEDAR, MOS, LOC100131532, EGR1, CCDC57, LIMK1, GNPAT, GRM4, SCNN1G, VENTXP1, EEF1G, EIF2D, EDAR, PPP2R3C, GUCA1B, TROAP, DPY19L1P1, BLVRA, CACNA2D3, ZNRF4, TIMELESS, CFAP70, EYA3, NUP205
